Organism: Homo sapiens
Source: BioGRID ORCS
Library: Human Improved Genome-wide Knockout CRISPR Library (CRISPRn, knockout, Cas9)
Format: Pool, negative selection
Genes scored: 17988
Analysis: MaGeCK
Hit criterion: Score.3 (FDR) < 0.05
Study: Chai AWY (2020), PMID 32990596

Hits (1269):
PPP1R8, CENPM, CRCP, PSMB5, SNRPD3, LSM4, RPS19, SF3B5, AURKB, CDC27, EIF4A3, MEPCE, CSE1L, RAN, SBDS, ATP6V0C, RPL13, PSMA6, CKAP5, BIRC5, TPI1, DUT, IARS1, RPL23, SF1,
FAU, GPX4, UBE2I, SF3B3, XAB2, PSMG4, DHDDS, POLR2F, PUF60, RPS11, CCT3, CPSF3, RPL36, GPN2, CDK1, SPOUT1, RRM1, CHMP2A, SUPT5H, ARL2, INTS11, COPB2, MCM2, RUVBL2, RPL28,
ARFRP1, MAD2L1, NIP7, LSM7, RANGAP1, ALG2, RACK1, SARS1, POLR2A, WDR18, NARS1, PRPF31, MCM7, NAA50, BRF1, GSPT1, SF3B6, RPA3, PPP2CA, SNU13, UBE2M, DDX54, EIF3A, CDIPT, POLR3A,
DYNLRB1, BUB3, MARS1, KIF23, SRSF2, MCM5, TUT1, NSL1, VPS28, PPAN, YRDC, INTS9, PHB2, POLD1, GMPPB, ABCE1, RPS3, EIF3B, CDC16, POP5, UBA52, EIF1AX, EXOSC6, PFDN5, PES1,
PHF5A, ATP6V1A, PRPF38A, COPZ1, LSM2, LAS1L, TRMT112, NELFCD, GTPBP4, SRSF1, PSMB2, IMP3, PHB1, NUDT21, PRPF19, PMF1, SNRPD1, SEC13, RBMX, ESPL1, NAT10, ECD, SNRPF, SOD1, TONSL,
ALDOA, CLP1, FNTA, RPS8, PLK1, SF3B4, TBCD, WDR43, UTP4, TAF6, YAP1, SACM1L, CIAO2B, SPC24, POLR3H, MFAP1, ILF3, PRMT1, PCID2, ZFX, PCBP1, NCBP2, PAM16, MAX, RFC2,
RPS20, RCC1, DDX47, LRR1, CTDP1, MED11, RPL37A, PSMC4, CRNKL1, PSMD11, CDC23, CDK6, TSLIG1, ANKLE2, ATP6V0D1, DNM2, RFC5, CCT8, PSMD12, CDC37, PRPF40A, COPS5, NDOR1, PRPF8, ARIH1,
EFL1, PSMB4, GRB2, COPB1, MYC, UTP20, XRCC6, SDHC, AARS1, CTCF, DTL, CSNK1A1, EDC4, FARSA, HNRNPL, UFD1, COPG1, RPL10A, TUBB4B, RBM14, UBL5, PRIM1, SMU1, PWP2, TRAPPC1,
POLR2L, TOP2A, NCAPG, EIF3D, GINS4, LUC7L3, RTF2, CSTF3, CCNK, NOP56, DMAP1, MAD2L2, EGFR, SAE1, HSCB, RPLP1, RRP9, SUPT6H, PPP4C, TBCB, PELO, NIFK, PFDN6, POLA2, SF3A3,
MDN1, AAMP, RAD51, PSMB3, VARS1, DYNC1H1, ANAPC10, BANF1, BRD4, VCP, CNOT3, RPA2, SDE2, EEF2, HYPK, QARS1, CENPA, TUBGCP6, RRS1, POLR2E, MCM3AP, HNRNPK, YARS1, SNUPN, MED27,
NOP16, SNRPB, WDR77, RPL8, NHLRC2, SRSF3, GINS2, ANAPC1, EXOSC4, SNF8, SNW1, DHPS, RPS4X, RBM10, PFDN2, NRF1, CCNA2, RPP38, SRP19, EFTUD2, TTC27, TRAPPC3, PPWD1, GTF2E1, AQR,
DDX49, ERCC3, ARPC4, CHAF1B, GPKOW, PSMA7, TICRR, GPN1, CDC20, SART3, TFDP1, FOSL1, UXT, ACTR10, DIMT1, DDX5, NUP88, DKC1, ERCC2, ABCB7, PGD, CDK9, TOP3A, RMP64, GEMIN4,
RPS23, CHCHD4, GNL3, POLR2G, RPAP1, NUBP1, IPO13, KAT8, PSMC3, POLR2C, SNRNP25, CAPZB, SRBD1, DDX18, PGK1, TRAPPC8, NLE1, RPL3, UPF1, SKP1, SCYL1, MRPS21, SYMPK, DDB1, RPS21,
PGGT1B, NOL7, PDCD7, GTF2A2, OSGEP, GTF3C5, SRP54, RPS29, DDX56, COPA, ARMC7, AFG3L2, DDOST, H2AC17, DHX33, CDC7, ELL, PSMD6, NAA15, UBE2C, EIF3I, POLR3B, RTCB, WDR82, PRC1,
BYSL, EIF1, AP2S1, UTP23, RBBP4, IGBP1, EWSR1, CWC22, RPS16, MYH9, GRWD1, BMS1, MAK16, PPIL2, HUWE1, RPL18, PSMA2, CCT4, TAF1C, ADAR, GTF3C2, TELO2, TSR2, RIOK2, NDUFB7,
RPL11, UTP11, NUP155, RINT1, HIRA, PLK4, WDHD1, FBXO5, MED12, MTREX, DAD1, THOC2, MED20, INTS6, HEATR1, EIF3G, DHX37, PHAX, NVL, TOE1, NUTF2, BCL2L1, SNRPA1, TUBGCP4, EIF4A1,
SMG5, TRMT5, RPL18A, YPEL5, RSL1D1, EIF2B3, PRMT5, GUK1, TLK2, NAA20, COPS6, LONP1, BUD23, LTO1, UBTF, POP1, SRSF11, RPS9, TUBB, TXNL4A, TRNT1, TOMM22, CLNS1A, U2AF1, TTI2,
EXOSC9, WDR33, PTPA, SLC7A5, WDR75, EIF2B4, POLR3K, DDX20, FDX2, CDK7, PSMD2, ATP5F1D, FNTB, CMPK1, TUBA1B, SMC6, USP37, SNAPC3, CARS1, NPLOC4, SHQ1, UTP25, BRF2, IMP4, DBR1,
ARHGEF7, SUPT16H, TPR, NCBP1, H2BC9, SLC7A6OS, NOP9, PCNA, MAT2A, USP39, RPL19, USP5, TOPBP1, GNB1L, NELFB, POLR2D, INTS7, UTP6, RPS18, UTP18, CDT1, POLR1C, NOP58, SNRPD2, EIF1AD,
HMGCS1, USP7, POLR2B, GTF2B, SRSF7, SS18L2, SETD1A, ZPR1, GINS1, CHMP3, RPN1, POLR1H, WDR7, PSMB7, YJU2B, RPA1, SNAPC2, TNFAIP3, POLR1F, PRELID1, ABT1, TIMM13, ATP5F1A, NOL9, EIF2S1,
PKMYT1, CDC123, ALG1, FBXW11, WDR46, TAF6L, POLR3E, SMC1A, U2AF2, METTL16, THAP1, ANAPC11, CCT2, ZNHIT2, SUGP1, SKIC8, SIN3A, MAEA, EIF6, CDC42, TANGO6, LYRM4, POLRMT, THG1L, DNMT1,
MFN2, LARS1, PDPK1, DCTN5, RPLP0, CRLS1, PPIL4, DHX36, MED4, POLR1B, INTS4, UFC1, VIRMA, LIMS3, SRCAP, LSM5, ATP2A2, ATP6V1E1, RELA, EMC7, RPS7, DCP2, PSMG3, EIF2B5, THOC3,
TUBA1C, RHOA, CTR9, OGT, EIF3F, CTDNEP1, PTPN11, SF3B2, THOC5, METAP2, COG3, KPNB1, HAUS1, TUBG1, RBM25, SMG6, YAE1, ATP6V1G1, MED23, DCTN3, POLR2I, ATP6V1B2, INTS3, EIF3J, BCAS2,
ELAC2, ORC6, KIF11, HAUS6, RPF2, CFAP298, E2F1, WARS1, STAG2, PLRG1, NUCLEOLIN, ELP5, GGPS1, SKP2, RAE1, SPDL1, NHP2, DYNC1I2, NDUFA2, NAPA, INTS10, CENPC, SNRNP200, XRN1, BUD31,
SMC4, PSMA3, TFAP4, DDX39B, DHX8, CYB5B, EPRS1, CLASRP, CHAF1A, RPP21, MED16, GARS1, RPS13, STAMBP, PSMA4, RPP30, BTAF1, MOCS3, JUNB, NOL6, HTATSF1, SSU72, CHERP, HINFP, YJU2,
NSF, ERH, KCMF1, TTC1, MCM6, TTC4, KRTAP4-11, TPRKB, RPL27, HDAC3, DDX41, TRIAP1, GEMIN6, DHX35, DHX15, NOB1, CIAO3, MRPL55, EMC3, CDC5L, ACTR1A, CDK2, U2SURP, SMC5, RABGGTB,
RBBP6, ALG13, POP4, RRN3, PRELID3B, UGCG, PNO1, ITGB1, POLR2H, TIMM29, MED9, RPP14, ISCU, CCT7, VPS18, TBL3, PISD, ARID2, NSMCE3, RPS24, MPRIP, POLR3C, RFC4, COPS8, MED26,
CCNB1, TP53RK, MRPL34, CCND1, SNAPC4, GEMIN8, CDC45, RRM2, FARSB, CHEK1, TXNL4B, EIF2S3, ENO1, PDCD11, HCFC1, NUP62, CCAR1, BIRC6, CPSF2, NOL10, CHMP7, PRPF4, CHMP1B, CIAO1, DTYMK,
ALG14, ELP1, GRPEL1, CNOT1, SON, PIK3R4, CENPN, ATR, MRPS22, SLC35B1, TEAD1, PAFAH1B1, NDUFS2, NOSIP, USP8, SLC39A7, NCAPG2, EIF4E, RPL27A, WDR73, YIPF2, TADA2B, TFIP11, SMG1, COPE,
RBM19, ALYREF, RPL35, TUBD1, SRPRA, TUFM, PSMC6, TRAPPC5, DNAJA3, COASY, NRBP1, SF3A2, TAF12, PPP2R1A, PSMB6, WDR74, ZBTB35, KRR1, SMARCA5, TAF1A, WDR70, KDM8, H2BC4, NRDE2, ANAPC2,
EIF5A, IPO11, KARS1, ISG20L2, LETM1, ACIN1, ADAT3, POLD2, BOP1, ISY1, VMA21, EXOSC8, CREB1, FDXR, PPP1R12A, VRK1, SYS1, UBAP1, WNK1, NUP160, ZWINT, DGCR8, RPN2, EXOSC2, PPP1R10,
DOHH, SNRNP70, LSG1, WDR3, ZNF207, PSMD4, METTL14, PRKRA, FOXM1, ACTB, RNPC3, PKM, AMD1, LCE2A, SRPRB, GEMIN7, RPL36A, VPS53, RPS5, UPF2, RPL13A, HMGCR, STN1, RAC1, LSM11,
NSMCE1, TTI1, STX18, TSR1, SCD, NUBP2, RBX1, PSMD13, CDC73, PSMD1, CCNL1, COPS4, MYBBP1A, PABPN1, PPIE, GTF3C1, MRGBP, KATNB1, PCYT1A, SRSF10, CINP, IKBKG, HAUS5, NUDC, TUBGCP3,
KIF18A, PSMA5, NOPCHAP1, EIF2B2, LAMTOR2, WDR5, NEDD1, MBTPS1, TIMM10, NELFA, URI1, ELP3, SLU7, CTU1, MRPS26, GABPA, HNRNPH1, INO80, BCLAF1, PROCA1, URB1, MYBL2, HAUS7, XRCC5, MED18,
AARS2, RAB6A, PREB, WDR83, ATP6V0B, TIPARP, PRPF38B, ACTL6A, ZRSR2, AP2M1, MVD, MATR3, SNRNP40, HJURP, SAFB, ELOB, PMPCA, PRPF6, DDX10, MRPS27, MED30, LTV1, RCL1, CENPW, KIF18B,
BTG1, MARS2, MED6, CPSF6, NDUFA11, HAUS4, STX4, SRFBP1, XRN2, NFKB2, MPHOSPH10, UAP1, SENP6, SPCS3, INTS1, RPF1, PPP1R7, POMP, PSMD14, PYROXD1, SNRNP35, MED22, NKAP, MARK2, MRPS34,
LIN52, MTOR, GAK, SIGLEC11, VPS16, MRPL57, NUP214, TUBGCP2, MCM3, STARD7, ZNF830, GTF2H3, MVK, RPE, COPS2, RRP7A, DAP3, PAK1IP1, MRPS25, NEDD8, RPL15, SAP18, CDK12, TMEM230, SF3A1,
TEX10, VPS72, BRPF1, NUP54, DDX59, ABCF1, YARS2, MCM4, NAA10, FASN, RHEB, NUP133, DHX9, RANBP3, METAP1, MED31, GBF1, RIOK1, PPP1R11, EIF3L, ERBB2, POP7, RPS12, RBBP5, ARCN1,
LSM10, POLR1E, USPL1, POLE, MCRS1, NOC2L, BAK1, HSPA9, UQCRC1, PPA1, KAT2A, NOP14, DDX27, SSRP1, FLCN, GTF2H4, MRPL46, SF3B1, GFPT1, UBA1, ZNF335, EIF4ENIF1, WDR26, SNAPC1, CDK11A,
MAGOH, TAMM41, PCBP2, TRRAP, INPP5A, FDPS, INCENP, TAF10, URB2, SUPT4H1, NCAPH2, DNAAF10, HMGA1, TAF7, SGF29, PPP1CB, PAK2, ATXN10, GET3, AATF, GRK2, ERBB3, INO80B, TADA3, TAF1,
KANSL3, MAU2, SPRTN, KLF5, CTNNBL1, CIAPIN1, TARS1, MRPL44, BUB1, YTHDC1, PDRG1, NDE1, METTL17, RACGAP1, URM1, MRPL4, ZNF407, MTPAP, SGO1, RNF20, DHX38, WDR25, NOL12, EXOSC3, AFG2A,
PIK3C3, UTP14A, MRPS6, RBM17, DIS3, MAP3K7, RAD21, OPA1, LAMTOR3, VMA22, ORC1, MRPL14, INTS2, ATP6V1C1, VPS25, DUSP10, BACC1, METTL15, PFN1, ST3GAL1, PSMA1, RPLP2, TNPO1, VDAC1, MRPL47,
EFR3A, NOLC1, CCNH, GPS1, WDR36, RPL30, PTPN23, MASTL, SBNO1, RMP24, SMC3, TMEM258, DDX1, CHCHD3, GTF2A1, CHMP6, RPS15, RFC3, RARS1, DDX6, PRR13, RPS15A, YKT6, CRKL, FBL,
LIAS, GEMIN5, ELP2, BNIP1, DCTN2, YIPF6, TAF8, CEBPZ, MCMBP, CTPS1, LSM14A, SNRPB2, RRAGA, LSM6, SAP30BP, RNMT, MRPL43, WDR55, EIF3CL, USP18, ALG11, TINF2, SHC1, EAPP, C19orf53,
GINS3, SMC2, GIGYF2, CHMP5, YIPF5, NSA2, NDUFB2, DR1, DDX21, EIF4G1, ZNF532, SCGB1C1, RPS19BP1, TSG101, RAB7A, H2BC3, EXOSC7, TIMM44, WDR1, GAB1, FSAF1, GTF2F1, RPS6, EIF3K, RNGTT,
DDA1, UTP15, NSMCE2, DONSON, MRPL37, RHOQ, GFER, UBE2D3, IRF2BP2, LAMTOR4, GABPB1, SASS6, DOLK, DARS1, SEPHS2, GTF3C4, TUBGCP5, SLC4A7, GPATCH1, ANKRD52, RPL31, DDX46, UBR4, MYL6, FUBP1,
SRRT, MRPL27, CAP1, LSM3, SNRNP27, NDUFA13, RAMAC, SARS2, AMBRA1, CCDC59, CENPE, CSNK2B, NUS1, TNPO3, TPX2, NR2C2AP, THOC7, SLMAP, CFAP20, RPTOR, ELP4, PFDN1, CHD4, GLE1, TOP1,
DHX16, TXN, SMARCB1, TFB1M, POLR1A, PARS2, HARS1, SLC31A1, UGP2, GTF2H2C, DNLZ, ANKRD17, TCP1, CCDC86, IGLON5, ATP5PB, RNF114, CST4, ATP1A1, NPAT, ARF4, CANT1, HSPA8, MED21, IPO9,
ARRB2, BANP, PPP1R15B, NOL8, CCDC174, CHCHD2, CAND1, TUBG2, CD151, RSPH10B2, MRPL32, UQCRH, PRPF18, C1QBP, NGDN, SOS1, SEC61B, GGTLC2, ATP5PO, GOLPH3, DDX11, SUPV3L1, DCTN6, MED28, NCAPD3,
TMEM165, SMS, DPH3, SRP68, GFM1, PMF1-BGLAP, MED14, RPL4, PPP2R2A, XPO1, UBE2NL, PPP2R3C, ORC4, AK6, EIF2S2, 729574, CCT6A, TARDBP, TRAPPC2, CENPK, SSB, BRIX1, PMPCB, RNF103-CHMP3, ATRIP,
SLF1, SPC25, LCE1F, STT3A, RPL17, ENY2, NOP10, ALG1L1P, RPL23A, TBCA, RPL7, RPL7A, GTF2E2, RPL5, RPL26, RPSA, BCL2L2-PABPN1, SNRPG, H2BC7

Screen: Cell-essential genes in ORL-207
Authors screened for genes whose KO resulted in decreased fitness in this oral squamous carcinoma cell line
Cells: ORL-207 (Oral Squamous Cell Carcinoma Cell Line)
Setup: Timecourse, 18 Days
Phenotype: cell proliferation
